Organism: Homo sapiens
Source: Harmonizome dataset LINCS L1000 CMAP Signatures of Differentially Expressed Genes for Small Molecules
Set type: small molecule perturbation
Association: gene-small molecule associations by differential expression of gene following small molecule perturbation
Measurement: gene expression by L1000 assay

Increased expression (114):
FOSL2, SERPINE1, NFIL3, EGR3, GADD45B, G0S2, IFRD1, GADD45A, EGR2, BCAT1, CARS1, HNRNPL, KLF2, MICAL2, BHLHE40, NIBAN1, PAM, CASP2, DHRS2, WIPI1, ETS1, DDIT4, UPP1, GFPT1, LRRFIP1,
FOSB, F3, TNFAIP6, KLF4, TRIB3, LARP6, THBS1, IL1RAP, 1060P11.3, SNHG32, CDKN1A, ISG20, DNAJB9, FOSL1, PCK2, GRB10, TARS1, CRISPLD2, RHOB, PSAT1, MAN1A1, ALDH2, PPP1R15A, ARHGEF2, TNFRSF12A,
DDX10, DNAJB2, NR4A1, IARS1, ATF3, JUN, S100P, GRIA2, SRSF6, SIK1, CXCL3, TAF1D, PMAIP1, CXCL2, SNAPC1, AARS1, YARS1, CEBPG, DKK1, EIF2S3, SYNJ2, FBXO11, SLC7A1, GRB14, RIPK2,
KRT18, RGS2, KLF6, PHGDH, HERPUD1, GARS1, RGCC, ASNS, DUSP6, STC2, SAT1, ZFP36, HSPA13, MGLL, FHL2, SHMT2, HSPA5, CXCL8, PTGS2, DDIT3, CFLAR, COL9A3, EIF5A, FKBP11, VEGFA,
PLAUR, STX1A, EGR1, MCL1, PER1, NEDD9, TSC22D3, TNFAIP3, ATF4, XBP1, SARS1, AGR2, KRT23, MAST4

Decreased expression (37):
S100A9 NMU GSPT2 CEP68 KCTD12 NUSAP1 DEGS1 GINS1 DPYSL2 FCGBP TBC1D4 ATF5 PTTG1 CDC25A RRM2 RNASE1 CDC20 UBE3C BLCAP PRKAR2B S100A8 B3GNT1 CLC CDH1 CXCL14
EDNRB SKP2 PBX3 ITGB2 H2AX SFRP1 HSPA1A MMP9 PCLAF ACTG2 KLK10 GABRE

Gene set: BRD-K88544581_CI 976_A549_6.0_h_80.0_um
